Set: CPC005 MCF7 6H-sr 202-10.0
Species: Homo sapiens
Database: Enrichr library LINCS L1000 Chem Pert
Set type: genes differentially expressed after treatment with a drug or compound
Resource: https://clue.io/

Up-regulated or higher (11):
- CYP2E1 (cytochrome P450 family 2 subfamily E member 1)
- COMMD8 (COMM domain containing 8)
- OTOF (otoferlin)
- BAHD1 (bromo adjacent homology domain containing 1)
- DYNC1LI2 (dynein cytoplasmic 1 light intermediate chain 2)
- PPP1R14B (protein phosphatase 1 regulatory inhibitor subunit 14B)
- ATN1 (atrophin 1)
- GNL3L (G protein nucleolar 3 like)
- CACNA1I (calcium voltage-gated channel subunit alpha1 I)
- LHPP (phospholysine phosphohistidine inorganic pyrophosphate phosphatase)
- CRB1 (crumbs cell polarity complex component 1)

Down-regulated or lower (5):
TMEM230 CCL18 POLE2 ENPP1 ARHGAP11A
